# K562 BMS-754807 10UM 24H

Organism: Homo sapiens
Source: Enrichr library Sciplex Drug Perturbation Signatures 2025
Set type: genes differentially expressed after treatment with a drug or compound
Resource: https://jaspar.elixir.no/

Up-regulated or higher (498):
ABCB9, ABCC1, ABHD2, ABHD3, ABHD5, ABI1, ABL1, ABO, ACAP2, ACD, ACER3, ACSM3, ACTN1, ACTR3, ACVR1, ACYP2, ADAMTS14, ADGRV1, AGAP1, AGO3, AHCYL2, ANGPT1, ANKRD11, ANKRD36C, ANO10,
ANXA11, AP2A1, APBA2, APLP2, ARHGAP4, ARHGAP5, ARHGEF6, ARID3A, ARMC8, ASXL2, ATG10, ATG5, ATP11A, ATP1A4, ATP2B1, ATP6V0A2, ATP6V1C1, ATXN2, ATXN7L1, BBX, BCAP29, BCAS3, BCAT1, BCR, BLTP2,
BMP2K, BPTF, BRD4, BTBD1, CAMKMT, CAMTA1, CAPN1, CAPZB, CARS1, CATSPERB, CBFA2T2, CBFA2T3, CCAR1, CCDC32, CCND3, CCNY, CD151, CD63, CDC42BPB, CDH12, CELF1, CEP120, CEP128, CERT1, CHAF1A,
CHD9, CHST11, CLCN3, CLEC16A, CLIC1, CLIC4, CLTCL1, CMBL, CMC4, CMIP, CNIH3, CNNM2, CNOT1, CNOT2, CNOT4, CNOT6L, COLGALT2, COP1, CORO1C, CORO2A, CPED1, CPPED1, CRADD, CREB3L1, CRPPA,
CRY1, CSTPP1, CTTN, CUL5, CYB5R3, CYBA, CYTH3, DCAF10, DCBLD2, DENND1B, DENND4A, DENND4C, DFFA, DMD, DMXL1, DNAJC16, DNM2, DNPEP, DOCK2, DOCK8, DYM, EDARADD, EEF2K, EIF4G3, EIF5,
ELOVL6, EPC1, EPS15, ESYT2, F8, FAM13A, FAM222B, FANCA, FBXL13, FBXL20, FBXL3, FCHSD2, FGF13, FLNA, FLOT2, FOXP1, FTH1, FYB1, FYN, GAB2, GALNT15, GALNT5, GATAD2A, GDE1, GGNBP2,
GIPR, GIT2, GLG1, GNB1, GOLIM4, GOLM2, GPBP1, GRB2, GSE1, GTSF1, HACD3, HERC1, HERC2, HIP1, HIPK2, HIVEP1, HS2ST1, HSP90AB1, IL6ST, IMMP2L, INTS6, INTS6L, IPO11, ITFG1, ITGA2B,
ITGB1, KCNAB2, KCNQ5, KIAA0232, KIAA0319L, KIF13A, KIF18A, KIF1B, KIF5B, KIFAP3, KLHL20, KLHL22, KMT2A, KSR1, LAPTM4B, LAPTM5, LATS1, LDAH, LIMD1, LIMK2, LIN28B, LIN52, LMBR1, LMO2, LNPEP,
LPGAT1, LRBA, LTO1, LUC7L, LZIC, MACO1, MANBA, MAP1B, MAP2K5, MAP3K14, MAP3K5, MAPK1, MARCHF1, MARCHF3, MARCHF6, MARK4, MAST4, MAZ, MBNL2, MBOAT1, MBTD1, MED12, MED15, MEF2C, MFSD12,
MICU2, MINK1, MKRN1, MLXIP, MMAB, MMP12, MPG, MSH3, MTHFR, MUSK, MYB, MYO16, MYO19, MYO1D, MYO1F, MYO3B, N4BP2L2, NAP1L4, NASP, NCOA3, NCOA6, NCOR1, NDUFV3, NEBL, NECTIN2,
NEK7, NFIA, NGLY1, NIPA1, NIPBL, NLK, NPEPPS, NPL, NR2C2, NSD1, OGA, OIP5, OPA3, OPHN1, OSBP, OXCT1, OXR1, P2RX1, P4HB, PACS1, PCDH9, PCMTD1, PCSK6, PDCD7, PDE3B,
PDE4A, PDLIM5, PDPR, PDS5B, PEAK1, PFN1, PHF21A, PHIP, PHLPP1, PI4KA, PIP4K2A, PLAGL1, PLD3, PLEKHA5, PNKD, POLK, POLR1A, POLR3A, PPARGC1A, PPM1E, PPME1, PPP1R12A, PPP1R15B, PPP2R5C, PPP2R5E,
PPP4R3A, PRAME, PRKACB, PRKAR2B, PRKCB, PRR14L, PSME4, PTH2R, PTP4A2, PTPRC, RAB27A, RAB6A, RAB8B, RABGAP1L, RARS2, RB1, RBM20, RCOR1, RCSD1, RERE, RGS20, RHAG, RHCE, RHD, RHOBTB3,
RIOK3, RLF, RMND5B, RNF121, RNF138, RNF168, RNF24, RORA, RPL13A, RPL14, RPL15, RPL23, RPL3, RPL6, RPLP1, RPRD1B, RPS12, RPS2, RPS24, RPS27A, RPS3, RPS6KC1, RPS7, RPS8, RREB1,
RSF1, RSRP1, RTN3, RUNX1, SAMD8, SAMTOR, SAP130, SDCCAG8, SDHB, SEC11A, SETD5, SETX, SF3A3, SFXN4, SGMS1, SHROOM1, SIK2, SLC10A7, SLC11A2, SLC13A3, SLC25A21, SLC25A25, SLC25A40, SLC25A42, SLC2A13,
SLC38A2, SLC38A9, SLC44A5, SLC9A8, SLCO2B1, SMG6, SNAP29, SORBS1, SOX5, SPAG9, SPAST, SPATS2, SPG11, SPNS1, SPOCK1, SREBF2, SRSF11, SSBP3, SSH2, SSX2IP, ST3GAL2, ST7L, ST8SIA6, STAG2, STAT3,
STEAP1B, STIM1, STON2, STRBP, STX8, STYXL1, SUSD6, TANGO2, TANK, TAOK3, TBC1D22A, TBC1D5, TBCA, TEX9, TFB2M, TFR2, TFRC, TGFB1, TGOLN2, TLK1, TLK2, TLN1, TM9SF3, TMEM164, TMEM44,
TNFAIP8, TNIK, TNRC6A, TNRC6B, TOP3B, TOR1AIP2, TP63, TRAK1, TRANK1, TRIM24, TRIM33, TRIM4, TRIM56, TRMT1L, TRPC1, TSEN2, TSG101, TTBK2, TUT4, TXK, TXNDC12, UBE2E3, UBN2, UBR5, UBXN7,
UHMK1, UNC13D, UPF1, USP32, USP34, USP36, USP47, USP9X, UTRN, VAPA, VAPB, VDAC2, VEPH1, VPS35L, VPS37A, VPS45, VPS53, VWDE, WDR44, WDR73, WIPF2, WNT5B, XPR1, XRN1, YARS1,
YDJC, YME1L1, YWHAE, YWHAQ, ZBTB35, ZBTB38, ZC3HAV1, ZCCHC7, ZDHHC17, ZEB2, ZER1, ZFAND6, ZFPM2, ZFR, ZMIZ1, ZMYM2, ZNF124, ZNF280B, ZNF33A, ZNF445, ZNF609, ZNF83, ZNRF1

Down-regulated or lower (498):
ABCB8, ABCC5, ABL2, ACACA, ACLY, ACSS2, ACTN4, ADARB1, AFF1, AFG2A, AHDC1, AHI1, AK2, AKAP8, AKAP9, ALDH1A2, ANK1, ANTXR2, AOPEP, AQR, ARFGEF1, ARHGAP21, ARHGAP6, ARL15, ASCC3,
ASPM, ATAD2, ATAD5, ATF7IP2, ATP13A3, ATP5F1D, ATP5MC2, ATXN2L, AVL9, AZIN1, BACH2, BAZ1B, BCOR, BDP1, BHLHE40, BICD1, BMAL2, BOD1L1, BRAF, BST2, BZW2, CANT1, CASK, CASP8AP2, CASS4,
CCDC150, CCDC88A, CCNI, CDC27, CDC42, CDC42BPA, CDC45, CDCA8, CDK19, CENPE, CENPF, CENPP, CEP85, CEP85L, CERS6, CHCHD3, CHD8, CHLSN, CHORDC1, CKAP5, CLASP2, CLIP2, CLTC, CMSS1, CNTNAP2,
COA1, COASY, COMMD10, COMT, COPB1, COX8A, CPSF3, CSDE1, CSE1L, CSPP1, CTBP2, CTDSPL2, CTPS2, CTSC, CUL2, CUL3, CUX1, CYP20A1, DBF4B, DCHS2, DDX24, DDX39B, DHCR24, DHDDS, DHX15,
DHX35, DIAPH1, DIAPH3, DIP2B, DIS3L2, DLK1, DNAJC5, DNMT1, DYNC1H1, E2F3, ECPAS, ECSIT, EEA1, EEF2, EGFL7, EGLN1, EHMT1, EIF2B3, EIF3A, EIF5B, ENO1, ENOSF1, ENPP3, ENSA, EP400,
EPC2, ERI3, ESRRB, ESYT1, ETF1, EVL, F2RL3, FAF1, FAM135A, FAM13B, FAM193A, FANCD2, FANCI, FASTKD1, FAU, FBXO17, FBXO28, FBXO42, FBXW7, FCHO1, FDFT1, FDPS, FKBP5, FN1, FNDC3B,
FNIP2, FOXK1, FOXK2, FTL, FZR1, G3BP1, G3BP2, GANAB, GAPDH, GBE1, GDNF, GGT7, GLRX3, GLUL, GMDS, GMPR, GNL2, GNPDA1, GOLGA4, GOLPH3L, GORASP2, GPC5, GPHN, GSPT1, GTF2H3,
GTF2IRD1, H1-10, H2AC6, HBA1, HBA2, HDAC1, HDGF, HECTD4, HELZ, HLCS, HM13, HMGCS1, HNRNPA3, HNRNPAB, HNRNPC, HNRNPR, HNRNPU, HNRNPUL1, HSP90AA1, HSP90B1, HSPA5, HSPA9, HSPB1, HSPG2, HUWE1,
IGF1R, IGF2BP3, ILRUN, IMMP1L, IMMT, INSIG1, ITGA5, ITGB1BP1, KANTR, KAT6A, KHSRP, KIAA1958, KIF11, KIF14, KIF21A, KIF2A, KIF4A, KLF6, KLHDC10, KLHL8, KMT2E, KNL1, KNTC1, KPNA1, KPNA4,
KPNB1, KRT18, KRT8, KTN1, LARP4, LDHA, LDLR, LIN9, LMAN1, LNPK, LPIN1, LRP12, LRP8, LRPPRC, LRRC8B, LYRM4, MAML2, MAP4, MAP4K4, MARCHF7, MBD5, MBNL1, MCEE, MCL1, MCM10,
MDM4, MDN1, MED13L, MED14, MED27, MEIOB, MFSD11, MFSD8, MGA, MIB1, MKI67, MLLT10, MORF4L2, MRPS18B, MSMO1, MTCL1, MTOR, MVD, MYDGF, MYO18B, NAA25, NAP1L1, NAT10, NBAS, NDC1,
NDUFAF2, NDUFS5, NEDD4L, NFATC2IP, NFATC3, NFE2L2, NIBAN1, NOL10, NOP58, NPLOC4, NRIP1, NSD3, NSMAF, NT5DC1, NUMB, NUP107, NUP153, NUP205, NUP210, OGDH, OSBPL3, OSBPL8, P4HA1, PAFAH1B1, PAICS,
PDCD11, PDE4DIP, PDE8A, PDIA3, PFKFB3, PHACTR4, PICALM, PIK3C2A, PKM, PKN3, PKP4, PLEKHM2, PNISR, POLA1, POLE2, POLG2, POLH, PPA1, PPARD, PPHLN1, PPIB, PPIG, PPP2R2A, PPP6C, PPP6R2,
PPRC1, PRDX1, PRDX5, PREPL, PRKCSH, PRKDC, PRKRIP1, PRRC2A, PRRC2C, PSMA1, PSMB1, PSMD1, PSMD12, PSMD2, PSMD8, PTGES3, PTMA, PUS7, QSER1, RAB11FIP1, RAB2A, RAB3GAP2, RABEPK, RAD54L, RAP1A,
RARS1, RBM6, RCC1, RCL1, RELN, REV3L, RHBDD2, RHEB, RICTOR, RMND1, RNF149, RNF217, ROCK2, RPAP2, RPL12, RPL19, RPL5, RPS16, RPS17, RPS6KA3, RPTOR, RTN4, S100PBP, SAMSN1, SCARB1,
SCD, SCFD2, SCMH1, SCN9A, SEC31A, SEMA3A, SEPTIN11, SERBP1, SERF2, SERPINA2, SERPINB9, SET, SFPQ, SFXN5, SKA2, SKI, SLC12A2, SLC19A1, SLC1A5, SLC20A2, SLC25A1, SLC25A37, SLC2A3, SLC39A11, SLC3A2,
SLC5A3, SLC6A6, SLC71A2, SLF2, SMARCA4, SMC4, SMCHD1, SMIM44, SMYD3, SNX14, SORCS1, SOS1, SP3, SPIDR, SPRED2, SQLE, SRBD1, SREK1, SRP72, SRRM2, SSBP2, SSR1, ST6GAL1, STAM2, STAT5A,
STIL, STX2, STXBP5, SUGP2, SUPT3H, SYMPK, TAF1, TAF1B, TASOR2, TBCD, TBL1XR1, TBX18, TET1, TFCP2, TGFBR1, THADA, TIAM2, TIMP1, TMBIM6, TMCC1, TMEM181, TMEM209, TNPO2, TNPO3, TNRC18,
TOP2A, TOPBP1, TOX4, TPCN1, TPI1, TPX2, TRAPPC9, TSLIG1, TUBA1B, TUBB, TULP3, TXNRD1, UBA2, UBA6, UBAC2, UBC, UBE2K, UBE2L3, UBE2Z, UBE3A, UCK2, UGDH, USP1, USP15, USP48,
USP7, VKORC1L1, VMP1, VPS13A, VPS13B, VWA8, WAC, WTAP, WWC2, XPO4, XRCC2, XRCC4, XRCC5, YTHDF3, YWHAG, YWHAZ, ZMYND8, ZNF106, ZNF121, ZNF215, ZNF318, ZNF518A, ZZZ3
